Set: BRD-K28926538
Species: Homo sapiens
Database: Harmonizome dataset LINCS L1000 CMAP Chemical Perturbation Consensus Signatures
Set type: small molecule perturbation
Association: gene-small molecule associations by differential expression of gene following small molecule perturbation
Measurement: gene expression by L1000 assay

Increased expression (120):
- NUP88 (nucleoporin 88)
- CLCN4 (Cl-/H+ antiporter 4)
- WDR45 (WD repeat domain 45)
- RXRB (retinoid X receptor beta)
- GSK3B (glycogen synthase kinase 3 beta)
- IL7R (interleukin 7 receptor)
- FYN (FYN proto-oncogene, Src family tyrosine kinase)
- DVL2 (dishevelled segment polarity protein 2)
- PRR5 (proline rich 5)
- APBA2 (amyloid beta precursor protein binding family A member 2)
- TTC38 (tetratricopeptide repeat domain 38)
- MMP3 (matrix metallopeptidase 3)
- DIO1 (iodothyronine deiodinase 1)
- MMP1 (matrix metallopeptidase 1)
- HAGH (hydroxyacylglutathione hydrolase)
- SPSB3 (splA/ryanodine receptor domain and SOCS box containing 3)
- CXCL1 (C-X-C motif chemokine ligand 1)
- EXOC3 (exocyst complex component 3)
- RNF187 (ring finger protein 187)
- DDX6 (DEAD-box helicase 6)
- SHOX2 (SHOX homeobox 2)
- NUCB1 (nucleobindin 1)
- TMEM222 (transmembrane protein 222)
- ACTR1A (actin related protein 1A)
- CNPPD1 (cyclin Pas1/PHO80 domain containing 1)
- CXCL6 (C-X-C motif chemokine ligand 6)
- RNF40 (ring finger protein 40)
- KCTD13 (potassium channel tetramerization domain containing 13)
- KLF11 (KLF transcription factor 11)
- WIPI2 (WD repeat domain, phosphoinositide interacting 2)
- VAMP2 (vesicle associated membrane protein 2)
- YIPF3 (Yip1 domain family member 3)
- BAG6 (BAG cochaperone 6)
- ZC3H12A (zinc finger CCCH-type containing 12A)
- SLC25A11 (solute carrier family 25 member 11)
- PLEKHB2 (pleckstrin homology domain containing B2)
- ZNF580 (zinc finger protein 580)
- E4F1 (E4F transcription factor 1)
- TFIP11 (tuftelin interacting protein 11)
- GLB1L (galactosidase beta 1 like)
- PIGT (phosphatidylinositol glycan anchor biosynthesis class T)
- HMCES (5-hydroxymethylcytosine binding, ES cell specific)
- LCN2 (lipocalin 2)
- CLEC3B (C-type lectin domain family 3 member B)
- SF3A3 (splicing factor 3a subunit 3)
- UBXN6 (UBX domain protein 6)
- CERK (ceramide kinase)
- TMEM41B (transmembrane protein 41B)
- PITPNC1 (phosphatidylinositol transfer protein cytoplasmic 1)
- TRIM8 (tripartite motif containing 8)
- ASCC2 (activating signal cointegrator 1 complex subunit 2)
- PAPOLG (poly(A) polymerase gamma)
- PIGQ (phosphatidylinositol glycan anchor biosynthesis class Q)
- RAB26 (RAB26, member RAS oncogene family)
- CRY1 (cryptochrome circadian regulator 1)
- SNX6 (sorting nexin 6)
- LIPC (lipase C, hepatic type)
- CDK8 (cyclin dependent kinase 8)
- CUL9 (cullin 9)
- KIAA0930 (KIAA0930)
- ACKR1 (atypical chemokine receptor 1 (Duffy blood group))
- REX1BD (required for excision 1-B domain containing)
- RAE1 (ribonucleic acid export 1)
- SELENBP1 (selenium binding protein 1)
- TSPAN5 (tetraspanin 5)
- FKBP9 (FKBP prolyl isomerase 9)
- BRD2 (bromodomain containing 2)
- BSCL2 (BSCL2 lipid droplet biogenesis associated, seipin)
- RAB6B (RAB6B, member RAS oncogene family)
- UBXN1 (UBX domain protein 1)
- ADARB1 (adenosine deaminase RNA specific B1)
- ZBTB17 (zinc finger and BTB domain containing 17)
- SAR1A (secretion associated Ras related GTPase 1A)
- DEXI (Dexi homolog)
- FOXO3 (forkhead box O3)
- CXCL2 (C-X-C motif chemokine ligand 2)
- PHC2 (polyhomeotic homolog 2)
- EMC1 (ER membrane protein complex subunit 1)
- RUBCN (rubicon autophagy regulator)
- TAF5 (TATA-box binding protein associated factor 5)
- RRBP1 (ribosome binding protein 1)
- RETREG2 (reticulophagy regulator family member 2)
- B4GALT3 (beta-1,4-galactosyltransferase 3)
- CTSW (cathepsin W)
- NUP50 (nucleoporin 50)
- ZNF785 (zinc finger protein 785)
- SIPA1 (signal-induced proliferation-associated 1)
- MRM3 (mitochondrial rRNA methyltransferase 3)
- PTPRA (protein tyrosine phosphatase receptor type A)
- GUSB (glucuronidase beta)
- MICU1 (mitochondrial calcium uptake 1)
- POLR2A (RNA polymerase II subunit A)
- CAMTA1 (calmodulin binding transcription activator 1)
- PPIE (peptidylprolyl isomerase E)
- OBP2A (odorant binding protein 2A)
- ZAP70 (zeta chain of T cell receptor associated protein kinase 70)
- ALAS2 (5'-aminolevulinate synthase 2)
- RNMT (RNA guanine-7 methyltransferase)
- CHRD (chordin)
- DRAP1 (DR1 associated protein 1)
- ATG101 (autophagy related 101)
- MYG1 (MYG1 exonuclease)
- STC1 (stanniocalcin 1)
- NUDCD3 (NudC domain containing 3)
- HDAC5 (histone deacetylase 5)
- KIF22 (kinesin family member 22)
- NAV3 (neuron navigator 3)
- GMPR (guanosine monophosphate reductase)
- PKIG (cAMP-dependent protein kinase inhibitor gamma)
- LETMD1 (LETM1 domain containing 1)
- VPS51 (VPS51 subunit of GARP complex)
- ELAC2 (elaC ribonuclease Z 2)
- GTPBP1 (GTP binding protein 1)
- HIP1R (huntingtin interacting protein 1 related)
- JUND (JunD proto-oncogene, AP-1 transcription factor subunit)
- CDK11A (cyclin dependent kinase 11A)
- SRGAP3 (SLIT-ROBO Rho GTPase activating protein 3)
- ZNF148 (zinc finger protein 148)
- IRF7 (interferon regulatory factor 7)
- BSDC1 (BSD domain containing 1)

Decreased expression (239):
ME2, CFLAR, ECHDC1, ID2, SRSF1, MARCHF7, HNRNPF, SMAD4, SRSF7, CDC123, MST1R, TAF9B, FAS, SSBP1, RBBP4, E2F5, RAB1A, PDCD6IP, SNX5, GNAI3, GEMIN2, RPRD1A, RNFT1, RPL39L, COMMD10,
TRAM1, PRKRA, GLRX3, SH3GLB1, DAPK1, HDGFL3, AP4S1, PTAFR, UBR5, EXOC5, ABHD17B, ZNF207, RPE, GNG5, IL2RA, SLC18A2, ASH1L, NIPAL2, GART, MRPL33, AZIN1, SRP72, FERMT1, TPGS2, TLK1,
N4BP2L1, MRPL19, C11orf58, YWHAQ, ZMYND11, ADPRM, PLS1, HSP90AA1, CYB5B, AP3B1, ITGA6, MBD2, CD80, ARPC5, SRSF10, NMD3, XRCC5, YIPF5, POLR2K, EEF1B2, NPM1, RDX, SELENOT, RALB, ATP5F1C,
ABI2, SCP2, IL12A, METTL8, HSPE1, TMED10, PGGT1B, ZC3H15, CAPRIN1, ARMC1, MLLT10, TBL1XR1, EIF2S3, FLNB, EMC2, IRF5, TSPAN6, BAG2, SEC61A2, LIMD1, COPS5, PRMT2, EIF5, RABL6, CTSS,
EML4, GABPB1, CCL1, SSR1, EAPP, MTHFS, DARS1, TRA2A, NUDT21, CBL, RPS8, ATP5MC3, TOMM22, ANAPC1, RPS17, DSTN, B3GNT2, TMEM230, CHRNA5, GLUD2, ACLY, ETFA, SEPTIN8, HSD3B2, TRIM25,
CASK, PDCD5, HSPA4, CSTB, MCM4, CANX, ACAA2, IHH, DNAAF2, KLHL12, MOCS3, SRP14, PCID2, RIOX2, ILF2, RSL24D1, NRAS, EYA2, CCNG1, MAP3K2, MPHOSPH6, LARGE1, CAB39L, EHMT1, PSMA3,
NPAP1, AKR1C3, DNAJA2, AGPS, NFYA, FEV, CYB5A, URI1, CAPN7, UBE2E1, CYRIB, PLP1, SERPINI2, CD99, RPS26, VAV2, MAPK8, RBFA, MFSD6, FDX1, PRSS3, RNASEH1, CWF19L1, TXNL4A, EIF3J,
NEK7, REEP5, CDK2, OSTF1, NTSR2, UCHL5, ATP5PD, AK2, SLC16A1, CLIC4, SS18, PTBP3, DDX46, MCC, HNRNPC, EIF3M, DHRS9, VAPB, CTSE, HLA-DOA, CHMP5, ZNF286A, KRCC1, PSMA1, SNAPC3,
TMOD3, UTRN, MRPL18, RHOT1, HIKESHI, FAM216A, AQP8, P2RY2, THOC7, LRRC42, TXN, ANKS1B, PHKB, ATAD2, TFG, NDUFB3, ACTR2, RPL10A, FANCL, TDP1, MSH2, ZZZ3, MATR3, KRT10, NDUFB6,
GTF3C3, GLTP, USP34, SGPP1, GNAQ, SIRPA, EIF2S2, PRKDC, RAB9A, NOS1AP, PLAU, THUMPD2, LUC7L2, OSGEPL1
